Set: BD-80-SK69_10uM
Species: Homo sapiens
Database: Harmonizome dataset NIBR DRUG-seq U2OS MoA Box Gene Expression Profiles
Description: Dose=10uM, (-)-Isolongifolol, UGT2B7 gene inhibitor targeting UGT2B7 (Novartis, 572865)
Link: https://pubchem.ncbi.nlm.nih.gov/compound/572865
Set type: drug perturbation
Association: gene-drug perturbation associations by differential expression of gene following drug perturbation
Measurement: gene expression by RNA-seq

Increased expression (2):
IFI27L2, ZNRD2

Decreased expression (2):
- YBX1 (Y-box binding protein 1)
- AP3S2 (adaptor related protein complex 3 subunit sigma 2)
